LJP006 SKBR3 3H-PHA-793887-0.12
Homo sapiens, Enrichr library LINCS L1000 Chem Pert

Set type: genes differentially expressed after treatment with a drug or compound
Resource: https://clue.io/

Up-regulated or higher (24):
- A2M (alpha-2-macroglobulin)
- AOC1 (amine oxidase copper containing 1)
- COLEC12 (collectin subfamily member 12)
- DLK1 (delta like non-canonical Notch ligand 1)
- DMAC2L (distal membrane arm assembly component 2 like)
- EXOSC4 (exosome component 4)
- FGFR3 (fibroblast growth factor receptor 3)
- FNBP1 (formin binding protein 1)
- HLA-DQA1 (major histocompatibility complex, class II, DQ alpha 1)
- HOPX (HOP homeobox)
- HSPA1A (heat shock protein family A (Hsp70) member 1A)
- ITM2C (integral membrane protein 2C)
- LAMP3 (lysosome associated membrane protein 3)
- LEF1 (lymphoid enhancer binding factor 1)
- NPTX2 (neuronal pentraxin 2)
- NR3C1 (nuclear receptor subfamily 3 group C member 1)
- PDGFC (platelet derived growth factor C)
- PELI2 (pellino E3 ubiquitin protein ligase family member 2)
- QPCT (glutaminyl-peptide cyclotransferase)
- SERPINE2 (serpin family E member 2)
- SRPX (sushi repeat containing protein X-linked)
- TBC1D31 (TBC1 domain family member 31)
- TMEM158 (transmembrane protein 158)
- UBE3B (ubiquitin protein ligase E3B)

Down-regulated or lower (34):
- C6orf62 (chromosome 6 open reading frame 62)
- CA12 (carbonic anhydrase 12)
- CCL2 (C-C motif chemokine ligand 2)
- CCN2 (cellular communication network factor 2)
- CCNA2 (cyclin A2)
- CDC42 (cell division cycle 42)
- CXCL8 (C-X-C motif chemokine ligand 8)
- DEPP1 (DEPP autophagy regulator 1)
- EFHD1 (EF-hand domain family member D1)
- EIF5 (eukaryotic translation initiation factor 5)
- EIF5A (eukaryotic translation initiation factor 5A)
- ENC1 (ectodermal-neural cortex 1)
- EPHA3 (EPH receptor A3)
- HES1 (hes family bHLH transcription factor 1)
- HILPDA (hypoxia inducible lipid droplet associated)
- IGFBP5 (insulin like growth factor binding protein 5)
- INHBA (inhibin subunit beta A)
- LCN2 (lipocalin 2)
- LEPR (leptin receptor)
- LOX (lysyl oxidase)
- MYC (MYC proto-oncogene, bHLH transcription factor)
- NPR3 (natriuretic peptide receptor 3)
- PROM1 (prominin 1)
- PXDN (peroxidasin)
- RGS4 (regulator of G protein signaling 4)
- SCD (stearoyl-CoA desaturase)
- SERPINE1 (serpin family E member 1)
- SYNGR3 (synaptogyrin 3)
- TNFAIP6 (TNF alpha induced protein 6)
- TSC22D3 (TSC22 domain family member 3)
- UCP2 (uncoupling protein 2)
- VTCN1 (V-set domain containing T cell activation inhibitor 1)
- XBP1 (X-box binding protein 1)
- ZFP36L2 (ZFP36 like 2 zinc finger CCCH-type)
